# GPR176 knockdown 96h HCC515

Organism: Homo sapiens
Source: Enrichr library L1000 Kinase and GPCR Perturbations
Set type: genes differentially expressed after knockdown, knockout, mutation or overexpression of the named gene
Resource: https://clue.io/

Up-regulated or higher (300):
AACS, AASS, ABCA6, ABCF3, ABO, ACAD10, ADAMTS8, ADK, ADRA1A, AGBL3, AIPL1, ALAS1, ALDOC, ALKBH1, ALPI, ALPP, AMPH, ANKRD53, AP1G2, APC2, APOBEC3A, APOL2, ARC, ARSD, ASCL1,
ASPN, ATP10A, ATP2B3, AUH, BEST1, BIRC7, BLVRB, BMP5, BTBD7, BTN3A1, C1QTNF1, CA2, CABYR, CACNG2, CARS2, CBLB, CCN5, CCR8, CD3D, CDC40, CDHR5, CDK5RAP3, CEP104, CFAP70, CFLAR,
CHRNB1, CLCN2, CLDN15, CLEC10A, CLEC3B, CNGA1, CORO7, CPLANE1, CPLX2, CPSF1, CPTP, CR1, CRIP1, CS, CSGALNACT2, CUL4A, CYRIB, DDX3X, DENND5A, DGCR8, DOK1, DSTYK, DTNA, DYRK1A, ELF3,
ELSPBP1, EPCIP, EVI5, EVPL, EXPH5, F10, FAM110B, FARS2, FAT2, FBXW10B, FDX1, FEM1C, FGA, FGF9, FGR, FOXB1, FPR1, FRAS1, FUT6, G6PC2, GAPDHS, GFOD1, GIT1, GLP2R, GM2A,
GNAI3, GNGT1, GOLIM4, GPC1, GPR4, GRK1, GRK3, H2BC13, HAB1, HACD1, HERC4, HIC2, HIF3A, HLX, HMGCS1, HNRNPM, HOXA4, HPF1, HTR5A, IDH3G, IDUA, IFT20, IFT88, IGH, IGLV6-57,
IKZF4, IL1A, IL20RA, IL33R, INSIG1, INSL6, IQCC, ITGAL, ITGAX, KLHL24, KNL1, KRT19P2, LAP3, LCAT, LGALS13, LGALS8, LILRA1, LILRB2, LILRB3, LOC100506571, LRRC19, LRRC32, LSM14B, LSS, LTB4R,
LY6G6D, LZTS1, MACIR, MAGEB3, MAGEL2, MAP1S, MAP3K13, MAP3K3, MARCHF5, MED13L, MEGF9, MINDY2, MLLT3, MMP3, MOGS, MPZL2, MRPS10, MRPS27, MYH14, MYO15B, MYOD1, MZF1, N4BP3, NAGA, NAT9,
NBEAL2, NDEL1, NDRG3, NDUFS4, NF1, NIN, NSUN3, NSUN5, NXF1, NYNRIN, OLFML1, OMD, OR2H1, OR2H2, OR7A5, OSBP2, P2RX3, PACSIN2, PANK3, PBRM1, PCDH11X, PCDHA3, PCDHB17P, PDE5A, PDX1,
PEF1, PELI1, PFKFB3, PHYHIP, PIK3R3, PLAA, PML, POLI, POLR2G, PPP2R1A, PPP2R3C, PPP6R3, PRKACG, PRKN, PRPSAP2, PRSS23, PSMB9, PSMC5, QTMAN, RAB3GAP1, RAB9BP1, RARRES2, RBCK1, RBFOX1, RELB,
RGS12, RGS14, RIGI, RP2, RPL23AP7, RRN3, RWDD2A, SBF1, SCAPER, SCARB1, SEC63, SGMS1, SIGLEC5, SLC16A2, SLC25A28, SLC28A1, SLC45A2, SLC8B1, SMURF1, SNCG, SNX3, SOCS7, SPATA31C2, SPATA6, SPG7,
SPI1, SPOCK3, SRD5A3, SREK1IP1, STK38L, STS, SUCLA2, SUPT5H, SYNC, SYNGR3, SYNJ1, TAF1B, TAF4, TAFAZZIN, TAS2R1, TAS2R9, TFEC, TMEM135, TMEM39A, TNFRSF9, TNNT3, TONSL, TOX4, TP53I3, TRAPPC11,
TRIM26, TRIP6, TRPM1, TSPAN2, TTC3, TUFT1, UBXN2B, UBXN4, UEVLD, VAPA, VPS39, VWA1, WARS1, WFDC8, XIAP, YIPF1, YY2, ZBED4, ZCCHC4, ZFAND3, ZNF224, ZNF225, ZNF337, ZNF44, ZNF493

Down-regulated or lower (300):
FLJ13224, RPS18, KCNA3, SLC24A1, KIF18B, SOD1, RMI1, GGTLC2, LINC01711, CT62, REXO4, QTGAL, LSM14A, GUCY2D, SH3BP1, SPCS3, TCP10L3, NFU1, CASK, ATP6V0A2, PGAP1, EVA1B, RRM1, F12, TREH,
SUV39H1, ATRAID, ZNF205-AS1, DDX23, TFCP2, GJC2, LIMK1, CDH9, UNC93A, KIAA1654, ABCD4, ATAD3A, SCIN, ARMC8, BRD8, NR2C1, HYDIN, IER3, TAS2R8, FNBP4, AHDC1, RNF31, TIAM1, RPLP0, NUP214,
IFNA6, FAN1, PIWIL1, EDA2R, LSM12, CPA4, ZNF45, USP4, CXCR6, MAB21L2, PRMT8, CUL3, RIMBP2, MRPS22, NYX, MRPL24, PRPF39, H2BC3, SLC35B1, THSD4, CNTNAP3B, LOC100287387, CFAP68, RPL32, ARID3A,
KCNJ14, PMPCA, ANKMY1, RPL13P5, LILRP2, TMEM121, RANGAP1, C5AR2, ANKRD26, NDST3, OTOF, CACNB4, TM9SF1, CCNF, ALG8, NEK9, RBM4, BIRC5, ACOT9, MAP3K7, SLC9A7, GPR75, RESF1, LARGE1, GRM3,
ABCA1, TGFA, EPB41L4B, SSX3, SCTR, GLUD2, BAIAP2L2, CYP2F1, KRT9, AKAP3, NPY2R, FOXD3, PTGES2, ACBD4, RPL23A, CNKSR2, CMKLR2, CDK17, LHX2, KRTAP1-3, COA1, IMPG1, RPS23, SOX12, KDM4D,
SLC25A40, IRX5, C6orf47, ZNF385D, RBM19, ICMT, ATP9A, CSTF2, GLE1, LOC100130354, SLCO1B1, DLX4, ZNF749, RPL39, PLEKHA5, DELEC1, ENTPD2, CCDC30, PARP16, MRPL22, CCDC85B, OR10H2, BAZ2A, CNOT8, SMG6,
PSMD13, RUNX2, PAQR4, GEMIN7, KCNJ10, CD28, DDN, ZDHHC4, TRBV10-2, TIMM8A, CENPQ, UNC5C, SNRNP200, CIDEC, BIK, PVT1, INO80D, IL1RAPL1, NRG2, F2RL3, BTBD18, CREM, PGAM2, GP1BA, FAM66D,
CASZ1, RBFA, RAB5C, HNF4G, PRO2964, OXCT2, GLRA2, P2RY10, CCDC106, NRDE2, PIK3R4, HTR7P1, TTLL3, OXLD1, RPS10, SSRP1, OGFOD2, TBL1Y, RPLP1, KRT84, RNASEH1, ZNF287, DCAF1, SOX30, NMT1,
IMPG2, PIGT, SLC19A1, ZHX3, ATRN, FEN1, SOX14, SLC5A12, TIMELESS, TOR3A, RRBP1, TRIM33, PRPF38B, CRACDL, QSER1, CAMTA1, TRDMT1, FASTKD4, ABCB9, MAGEF1, LPCAT3, SENP2, RASGRF1, SEMA3G, MPIG6B,
CLSTN3, C11orf24, OSBPL10, UCK2, TRPC7, TMC7, CAV2, ANO1, ETV4, VWA7, TROAP, ZBTB44, KCNC1, LAMA1, PRR3, PSD, GABRG3, ASRGL1, NPY4R, MCC, UBAP2L, ACTN2, MDN1, AAGAB, ASPM,
VCX2, CRYBB3, KAT6A, GK2, TP53TG5, CABP5, PI15, ALG6, CREB3L1, LRRC61, SKIC2, ZXDC, DNMT3B, DYNC2LI1, TFDP3, FSTL4, ATP8A2, OTUD7B, OSTF1, ARL3, TNPO2, GRIK3, GRB10, CD320, AGBL5,
ZNF556, PLA2G5, EEF2KMT, PYHIN1, MSR1, RPS24, HAUS5, UQCRQ, TMEM248, STRN, TSR3, CDKAL1, NRF1, GSDME, KIF15, HJURP, UBE2I, NOC4L, RBMXL2, HS3ST3B1, OR7E24, VPS13D, PDE6G, DRD3, PGAP4
